Organism: Homo sapiens
Source: Enrichr library LINCS L1000 Chem Pert
Set type: genes differentially expressed after treatment with a drug or compound
Resource: https://clue.io/

Up-regulated or higher (96):
IQCH, CTTN, PLP1, PRNP, ZNF83, KBTBD2, ADGRL4, L1CAM, HUS1, SQLE, LOC145678, DTNA, HAVCR1, SLC30A10, PTPN13, IGLL1, HSPG2, ASAP2, PPP1R14B, TAF6, PLSCR2, VEGFA, NR4A2, KCNK5, PPIA,
SLC29A1, TCF12, HTR5A, AQP1, SLC38A6, LAMP2, RIMS2, SRC, PODXL, ITGB4, NRIP3, MTMR7, NR0B1, NPY, SPPL2B, PTMA, ZFAND5, GAPDH, NCR1, NQO2, EHD2, NPM1, AHCYL2, SYNRG, SOD2,
SYT11, XK, TM4SF1, RFPL2, POLR2I, NR0B2, PBX1, PRX, NPHP4, ITGBL1, COCH, PRAMEF11, NPAS2, QKI, RFX1, SLC3A2, PATJ, ERG28, INTS9, PLS3, BMP3, ALOX5AP, IL22RA1, PPFIBP2, KCNMA1,
HUNK, PMEPA1, NCR3, PRDM5, MARS1, SERPINB13, NPRL3, SPINK2, YRDC, KCNQ2, BAG3, ANO10, NOX1, ZNF821, IER3IP1, IFNGR1, KAT8, PLXNB1, LSM14A, HYOU1, KRT5

Down-regulated or lower (49):
C9 ALDH6A1 ADCY2 BEND5 GNL3L CPNE6 ATAT1 EIF1AX CLDN7 USP14 EPHA3 BABAM2 CENPM GGA1 TJP1 AZI2 EEF1D HNRNPH2 WDR26 GYPA ADGRB3 CHI3L1 ABCA2 F11R CIB2
HLA-DRA EHD1 DYNC2LI1 DHRS12 AIMP2 AP4E1 CAPNS1 GPATCH8 A1CF FHL1 GINS1 CACNB1 ADM BAIAP3 CAPRIN1 ESRRA CEACAM5 IL13RA1 CHD3 PSPH ARHGAP25 ATXN7L1 FLT1 AGL

Gene set: CPC013 HA1E 6H-BRD-K77987635-10.0
